AMN-082
Homo sapiens, Enrichr library LINCS L1000 Chem Pert Consensus Sigs

Set type: genes differentially expressed after treatment with a drug or compound
Resource: https://maayanlab.cloud/sigcom-lincs/#/Download

Up-regulated or higher (245):
ACLY, ACSL5, ADAMTS5, ADCY1, ADD3, ADGRL3, ADH5, ADK, ANGPT2, ANK2, ANXA6, ARHGEF6, ARMCX1, ARMCX2, ASPH, ATP1A2, ATP2A2, ATP2B4, BAHCC1, BCHE, BPIFA1, BTG2, CADPS2, CAMLG, CANX,
CAP2, CBS, CCN2, CCND1, CCND3, CCNG1, CCNG2, CD81, CD9, CDC20, CDKN1B, CDV3, CDYL, CEACAM1, CEACAM7, CLDN3, CLDN8, COL6A1, CPNE3, CSRP1, CTSK, CUX2, CYBA, CYP4B1, DBN1,
DDAH2, DHRS9, DLD, DNAJA1, DNAJB1, DUSP1, E2F2, E2F5, EDNRA, EEF1D, EHD3, EIF1AY, EIF4H, EIF5, ELK3, ESR1, FAR2, FASTKD5, FGD6, GABRP, GDI2, GNAS, GOLIM4, GPM6B, GPR153,
GREM1, GTF2IRD1, GUCY1A1, GULP1, HACD3, HNRNPAB, HNRNPF, HS3ST2, ID1, ID3, IDH2, IFIT1, IGF1, ILK, IMPDH2, INSR, IPO7, IQCK, IRAK1, KDELR3, KDM5D, KHDRBS3, KIAA0040, KIF5B, KRAS,
LAMC2, LEFTY1, LONP2, LRIG1, LRRC17, LTBP1, MAGED1, MCL1, MCTP1, MECOM, MGLL, MIA, MKNK2, MLPH, MSL1, MTHFD2, MYH10, MYH11, MYO5C, NAV2, NCALD, NDN, NFIB, NGRN, NOAZFP,
NOL4, NPIPB3, NPM1, NPY, NPY1R, NR2F2, OSBPL1A, OXA1L, PAK3, PAMR1, PBX3, PCDH9, PCLAF, PDE4DIP, PDGFA, PDGFRL, PDIA6, PDLIM3, PELI1, PGR, PGRMC1, PJA2, PLCB4, PLN, PNMA8A,
PODXL, POSTN, PPP1R1A, PPP2R5C, PRKAR2A, PRKAR2B, PROM1, PRRX1, PTDSS1, PTN, PYCR1, PYGB, RAB15, REEP1, RET, RFC5, RFTN1, RGS17, RGS5, RIPK2, RNASET2, RPIA, RPS4Y1, RTN2, SALL2,
SCG5, SCUBE2, SDC2, SEMA4C, SFRP1, SHB, SIX1, SLC12A2, SLC20A1, SLC24A3, SLC25A5, SLC26A2, SLC2A10, SMTN, SORBS3, SPIN1, SPRED2, SPRY2, SPRY4, SSPN, ST6GAL1, STC1, STMN2, STUB1, STX1A,
SUCLG2, SUMO3, SUSD4, SUV39H1, SYT1, TCF7L1, TCIM, TFCP2L1, TFPI2, THAP11, THBS4, TM9SF3, TMEM50B, TSPAN13, TSPAN3, TTC39A, TUBB2B, TWIST1, TXNDC9, UBE2S, UGP2, UROD, USP6NL, VASH2, VLDLR,
VPS4B, VTCN1, WDR7, WFDC2, WSB2, YPEL5, ZC2HC1A, ZFP36L2, ZIC1, ZNF185, ZNF22, ZNF331, ZNF415, ZNF423, ZNF43, ZNF443, ZNF586, ZNF589, ZNF665, ZNF91

Down-regulated or lower (245):
ABHD4, ACE2, ACSL4, ACTL6A, ADM, AFP, AGT, AHR, AHSG, AKR1B10, ALB, ALCAM, ALDH2, ALDH3A1, ALDOB, ALOX5AP, ANPEP, APOA1, APOA2, APOB, APOBEC3G, APOC3, APOM, AQP3, ARF3,
ARG1, ARID4B, ATF3, ATP11B, BANF1, BANK1, BCL11B, BEX1, BIK, CA2, CADM1, CALML5, CCL19, CCL20, CCNB1, CCR7, CD3D, CD40, CEMIP, CHMP4A, CLC, CLDN1, CLDND1, CLEC5A, CLU,
CNPY3, COBL, COL11A1, COMP, COTL1, COX17, COX7B, CPE, CR2, CST3, CST6, CSTA, CTSH, CTTN, CXCL10, CXCL13, CYB5A, CYBB, CYP1A1, CYP1B1, DEFA5, DEFA6, DEPP1, DLX2, DNAJA3,
DPM3, DPYSL3, DSE, EAPP, EIF4G1, ELANE, ENPP2, EREG, ETNK1, F13A1, F2RL1, F5, FABP1, FABP6, FCER1A, FCER1G, FCN1, FDXR, FEZ1, FGFR3, FLG, FOLR1, FST, GATM, GGH,
GGT1, GLS, GNAI1, GOLT1B, GPATCH8, GSTA1, GTPBP8, HAL, HBB, HBD, HERC5, HLA-A, HNMT, IGFBP2, IKBKE, IL2RB, IL32, IL7R, ITGB2, ITK, KIF5C, KLK5, KLK6, KLK7, KLK8,
KRT7, KYNU, LAMP3, LAPTM4B, LCN2, LGALS2, LGALS3, LIMA1, LRRC15, LSM5, LTBP3, LYZ, MAF, MAGEB2, MAP7, MARCKS, MDFIC, MGAM, MINK1, MINPP1, MMP9, MNDA, MS4A1, MS4A3, MSMO1,
MST1, MTTP, MVP, MYO6, NDUFB4, NFATC3, NFE2L2, NINJ2, NLRP2, NMU, NQO2, NTS, NUP85, ORC1, P3H2, PAH, PARK7, PCK1, PCTP, PDGFC, PDZK1IP1, PEG10, PERP, PGAM1, PIR,
PLAC8, PLOD2, PMP22, POF1B, PRKCI, PRKCQ, PSMF1, PSPH, PTGER4, QPCT, RAB27A, REG1A, REG3A, RNASE6, ROBO1, RRM2, RRS1, S100A10, S100A12, S100A6, S100A8, S100A9, S100P, SDF4, SELL,
SERPINA1, SERPINB2, SERPINB9, SERPINE2, SFI1, SI, SINHCAF, SKAP2, SLC10A2, SLC7A9, SLCO3A1, SMPDL3A, SP140L, SPAG16, SPINK2, SPOCK2, SPOP, STAP1, STAR, STAT4, SULT1A1, TACSTD2, TARBP1, TARP, TBC1D31,
TBL1X, TF, TGFBI, TLE4, TMEM267, TNFAIP3, TNFAIP8, TNFRSF25, TNFSF10, TNFSF4, TOX, TPM4, TPSAB1, TPSB2, TRAT1, TRMT13, TYROBP, UBR4, VCAM1, WASHC4
